Organism: Homo sapiens
Source: Harmonizome dataset CM4AI KOLF21J CRISPRi Gene Perturbation Atlas
Set type: gene perturbation
Association: gene-gene perturbation associations by differential expression of gene A following perturbation of gene B
Measurement: gene expression by RNA-seq

Increased expression (241):
ZNF98, GLYAT, ABHD16B, KRT20, RRAD, SKOR2, AADACL4, NEU4, ASPA, GIMAP4, RFPL2, PCDHB7, DCAF4L2, KRTAP10-10, SIX2, UPK3A, ALB, NYAP2, CHRND, IGFL3, BSND, BTN1A1, CD163, BIRC3, NRROS,
GNAT3, HIC1, STEAP4, TMEM132C, FAM9C, SLC10A6, EPHB3, TPRX1, EN1, GPT, KRTAP13-4, KCNU1, PRR27, TCP11, GNG13, S100A5, GPR101, IL2RA, DIO3, PRDM13, BMP5, LGALS4, GRP, R3HDML, SPMAP1,
MCHR2, CD300LF, SCEL, ADGRG3, STMN4, FIMP1, OR6F1, TMPRSS6, TSPAN1, GPR37L1, ZNF728, NFIX, CSNK2A2IP, PRR20G, LITAFD, PRRT1B, H2BK1, GLYATL1B, H1-8, LORICRIN, H3-5, EIF2S3B, LY6H, SELL, FAM228A,
ZIC4, LRIT3, CBLN3, FCGR2B, NXPE4, SCPPPQ1, TUBA3E, PTPRH, PRB2, TMEM229B, OVOL3, AWAT1, GATA2, KL, DYNAP, LTA, WNT9B, PTH, OPLAH, PRR4, CFAP43, GZMM, IZUMO4, PRG2, AQP6,
LMOD2, SLC24A5, LIMS3, ACKR2, IL19, P2RX1, RASL12, POU3F2, EGR3, KLK2, HLA-DQA2, AMER2, PDCD1LG2, FADS6, ADGRF4, PLA2G4E, FOXE3, SLC40A1, HHATL, AQP7, PRM1, OR1M1, GOLGA6B, DQX1, TESPA1,
CST7, HOXD1, IGFBP1, SULT2A1, KCNF1, APOC2, TRIM50, DRD1, LST1, AMPD1, IFNK, BTNL3, AREG, IL25, CHIA, WNT1, LRRC24, GALNTL5, MYDGF, LPA, MROH2A, MAGEC3, CRTAM, NEUROD2, NRGN,
APOA5, TMPRSS13, MAGED4B, COL22A1, OR11G2, CD8A, POU4F3, DMRT1, AQP10, GRAP2, PCDHAC2, AGAP2, TMEM45B, TMPRSS12, LYRM1, WAC, DCUN1D1, DUSP29, RAB39A, SLC25A39, LMCD1, NXPH1, PIANP, DUSP19, HS6ST2,
DMXL1, RNF138, FAM162B, SLC4A3, CDC123, KCNMB4, TUBA4A, SGPL1, ZNF334, BIRC6, PDCL3, PEAR1, MYPOP, BTBD3, ZNF138, GTSF1, MORN3, SEPHS2, DHX15, UHMK1, ZNF407, CSTF3, LY96, PRMT6, RBAK,
BCS1L, BAHD1, PPP2R5D, MUC3A, OXSR1, NKAP, CTDSP2, NIBAN1, ZNF20, MRPL17, LIPA, PCDHGA1, IL17RC, PKNOX1, KIF20B, APIP, HAS1, TRPV6, SIDT1, LDB3, SPTBN5, DRD3, AOC3, RBKS, P4HTM,
ERLEC1, CTNNA1, SEC61A1, HMGN2, UBE3C, ZNF136, MDH1B, SYK, C1orf216, CNNM4, CLDN4, AMT, NUCKS1, PAPSS1, OAZ1, HLA-DMA

Decreased expression (118):
- KCNJ8 (potassium inwardly rectifying channel subfamily J member 8)
- SYCP1 (synaptonemal complex protein 1)
- TBC1D28 (TBC1 domain family member 28)
- HSPB2 (heat shock protein family B (small) member 2)
- NPPA (natriuretic peptide A)
- FNDC1 (fibronectin type III domain containing 1)
- SYPL2 (synaptophysin like 2)
- EFCAB9 (EF-hand calcium binding domain 9)
- KCNS1 (potassium voltage-gated channel modifier subfamily S member 1)
- NOX3 (NADPH oxidase 3)
- ASCL2 (achaete-scute family bHLH transcription factor 2)
- ICAM5 (intercellular adhesion molecule 5)
- COL20A1 (collagen type XX alpha 1 chain)
- GUCY2F (guanylate cyclase 2F, retinal)
- OR10A2 (olfactory receptor family 10 subfamily A member 2)
- TBX15 (T-box transcription factor 15)
- TMEM82 (transmembrane protein 82)
- SYCE3 (synaptonemal complex central element protein 3)
- GFRA3 (GDNF family receptor alpha 3)
- PARP3 (poly(ADP-ribose) polymerase family member 3)
- CYSRT1 (cysteine rich tail 1)
- MYBPHL (myosin binding protein H like)
- FGF16 (fibroblast growth factor 16)
- SLC11A1 (solute carrier family 11 member 1)
- MCHR1 (melanin concentrating hormone receptor 1)
- IP6K3 (inositol hexakisphosphate kinase 3)
- MYH7B (myosin heavy chain 7B)
- PLPBP (pyridoxal phosphate binding protein)
- EPHA10 (EPH receptor A10)
- ESPNL (espin like)
- ZFP92 (ZFP92 zinc finger protein)
- TERB1 (telomere repeat binding bouquet formation protein 1)
- ERGIC3 (ERGIC and golgi 3)
- PNLIPRP1 (pancreatic lipase related protein 1)
- CATIP (ciliogenesis associated TTC17 interacting protein)
- INSM1 (INSM transcriptional repressor 1)
- ZSCAN22 (zinc finger and SCAN domain containing 22)
- TBC1D22B (TBC1 domain family member 22B)
- FANCL (FA complementation group L)
- SYDE2 (synapse defective Rho GTPase homolog 2)
- GNAS (GNAS complex locus)
- RBM10 (RNA binding motif protein 10)
- APOBEC3C (apolipoprotein B mRNA editing enzyme catalytic subunit 3C)
- GSKIP (GSK3B interacting protein)
- WASHC2A (WASH complex subunit 2A)
- CHMP5 (charged multivesicular body protein 5)
- C3orf49 (chromosome 3 open reading frame 49)
- PRUNE2 (prune homolog 2 with BCH domain)
- FABP7 (fatty acid binding protein 7)
- PLEKHO2 (pleckstrin homology domain containing O2)
- SPRED2 (sprouty related EVH1 domain containing 2)
- NUDT16L1 (nudix hydrolase 16 like 1)
- ABTB1 (ankyrin repeat and BTB domain containing 1)
- ARMC5 (armadillo repeat containing 5)
- DAGLA (diacylglycerol lipase alpha)
- PMP22 (peripheral myelin protein 22)
- NXPE3 (neurexophilin and PC-esterase domain family member 3)
- GABRA3 (gamma-aminobutyric acid type A receptor subunit alpha3)
- ADCY5 (adenylate cyclase 5)
- VSTM1 (V-set and transmembrane domain containing 1)
- ARLN (allregulin)
- SUMO4 (small ubiquitin like modifier 4)
- ZNF496 (zinc finger protein 496)
- WDR17 (WD repeat domain 17)
- SIRT2 (sirtuin 2)
- CDC42BPB (CDC42 binding protein kinase beta)
- TRIM25 (tripartite motif containing 25)
- KDM3B (lysine demethylase 3B)
- SCARB2 (scavenger receptor class B member 2)
- PKP2 (plakophilin 2)
- MAF1 (MAF1 negative regulator of RNA polymerase III)
- S1PR2 (sphingosine-1-phosphate receptor 2)
- ZNF492 (zinc finger protein 492)
- TMC8 (transmembrane channel like 8)
- SPINK6 (serine peptidase inhibitor Kazal type 6)
- AKT1 (AKT serine/threonine kinase 1)
- GLS (glutaminase)
- MCM9 (minichromosome maintenance 9 homologous recombination repair factor)
- TBC1D24 (TBC1 domain family member 24)
- PCDHB13 (protocadherin beta 13)
- GJD3 (gap junction protein delta 3)
- EDF1 (endothelial differentiation related factor 1)
- FGF4 (fibroblast growth factor 4)
- IQUB (IQ motif and ubiquitin domain containing)
- GCSAM (germinal center associated signaling and motility)
- HLA-DMB (major histocompatibility complex, class II, DM beta)
- DYDC1 (DPY30 domain containing 1)
- NAA20 (N-alpha-acetyltransferase 20, NatB catalytic subunit)
- ZNF770 (zinc finger protein 770)
- ZNF362 (zinc finger protein 362)
- SUPT7L (SPT7 like, STAGA complex subunit gamma)
- ALDH1A1 (aldehyde dehydrogenase 1 family member A1)
- GPD1L (glycerol-3-phosphate dehydrogenase 1 like)
- SPINK5 (serine peptidase inhibitor Kazal type 5)
- ETFDH (electron transfer flavoprotein dehydrogenase)
- TRIM28 (tripartite motif containing 28)
- LRRC34 (leucine rich repeat containing 34)
- AKAP19 (A-kinase anchoring protein 19)
- ENTREP1 (endosomal transmembrane epsin interactor 1)
- DNASE1L1 (deoxyribonuclease 1 like 1)
- TRMT11 (tRNA methyltransferase 11)
- SAR1B (secretion associated Ras related GTPase 1B)
- RPS8 (ribosomal protein S8)
- GALNT17 (polypeptide N-acetylgalactosaminyltransferase 17)
- GALNT1 (polypeptide N-acetylgalactosaminyltransferase 1)
- SLC12A9 (solute carrier family 12 member 9)
- PRR7 (proline rich 7, synaptic)
- APC2 (APC regulator of Wnt signaling pathway 2)
- CTSH (cathepsin H)
- ARL1 (ARF like GTPase 1)
- GORASP1 (golgi reassembly stacking protein 1)
- NREP (neuronal regeneration related protein)
- THOC1 (THO complex subunit 1)
- SOX2 (SRY-box transcription factor 2)
- SNRPE (small nuclear ribonucleoprotein polypeptide E)
- TTPAL (alpha tocopherol transfer protein like)
- PPP3CB (protein phosphatase 3 catalytic subunit beta)
- MFSD11 (major facilitator superfamily domain containing 11)

Gene set: MADD
MAP-kinase activating death domain. Tumor necrosis factor alpha (TNF-alpha) is a signaling molecule that interacts with one of two receptors on cells targeted for apoptosis. The apoptotic signal is transduced inside these cells by cytoplasmic adaptor proteins. The protein encoded by this gene is a death domain-containing adaptor protein that interacts with the death domain of TNF-alpha receptor 1 to activate mitogen-activated protein kinase (MAPK) and propagate the apoptotic signal. It is membrane-bound and expressed at a higher level in neoplastic cells than in normal cells. Several transcript variants encoding different isoforms have been described for this gene. [provided by RefSeq, Jul 2008] (NCBI Entrez Gene Database, 8567)
